# KU-C103670

Organism: Homo sapiens
Source: Enrichr library LINCS L1000 Chem Pert Consensus Sigs
Set type: genes differentially expressed after treatment with a drug or compound
Resource: https://maayanlab.cloud/sigcom-lincs/#/Download

Up-regulated or higher (246):
ABL1, ACAA1, ACTA1, ACTL6A, ADAMTS5, ADCY1, AHNAK, AKR7A2, AKR7A3, ALB, ALDOB, AMD1, AMIGO2, ANKRD46, ANXA10, AP1M2, APOA2, APOB, APOC3, AQP4, ARG1, ARID1A, ARL5A, ARMCX2, ARPP19,
BASP1, BEX1, BIRC2, BST2, BTBD3, CA11, CADM1, CAMKK2, CCL8, CCR5, CD27, CD79A, CDC42EP3, CDCA4, CDS1, CENPB, CERS2, CHI3L2, CLC, CLDN1, CLIC3, COMP, COPS2, CPS1, CRLF1,
CST3, CXCL9, DAPK1, DEFA4, DEPTOR, DIPK1A, DMD, DYNC1LI2, EAPP, EIF1AX, EIF3I, EIF4G1, ELOVL4, ENC1, ENPP2, EPHA3, ERBIN, EXPH5, F5, FBXO2, FCHO1, FGFR3, FKBP11, FKBP14, FKBP1B,
FLNB, FMO5, FSCN1, FUT9, FXYD3, FZD7, GAS6, GKN1, GLO1, GPRC5C, GRIA2, GSTA1, GTPBP8, HDAC7, HDC, HEPH, HLA-DOB, HMGCS2, HNMT, HNRNPA0, HOXB2, HOXC10, HOXC6, HSPG2, ID1,
ID3, ID4, IFRD2, IKZF1, ISG20L2, ITIH2, KAT6B, KIF5B, KLHL9, KLK5, KLK6, LGALS2, LMO3, LMO4, LOX, LRBA, LUC7L3, MAP7, MAPK6, MBOAT7, MINDY1, MMP14, MOK, MRPS16, MRPS2,
MSMB, MT1E, MTG1, MUC6, MX2, MXRA5, MYBPC1, MYC, MYH14, MYL10, MYRF, MZB1, NAP1L3, NDST1, NEFH, NFATC3, NOTCH2, NPEPL1, NT5C, NUP85, NXN, NXT1, ORC1, ORM1, OSBPL10,
OSR2, PACSIN3, PAH, PALLD, PAPSS1, PARP2, PAWR, PBX1, PBX3, PDE4A, PDIA3, PEG3, PGC, PHACTR2, PLA2G7, PLPP3, PMP22, PNOC, PON2, PON3, POU2AF1, PPFIBP2, PPP1R3C, PRDX4, PRG2,
PSCA, PSG5, PSTPIP2, PTGES, PTGES2, PUM1, PWP1, PXMP2, RASA1, RASIP1, RFNG, RPS5, RUFY3, S100A12, S100P, SAMD4A, SDC2, SEMA4A, SEMA6C, SERPINA1, SERPINB2, SERPINB5, SFRP1, SHTN1, SIDT2,
SLAMF7, SLC16A1, SLC17A9, SLC27A3, SLC39A14, SLC4A4, SMARCC2, SMC1A, SNAI2, SNX5, SOCS1, SORBS2, SOWAHC, SOX9, SPEN, SPON1, SRC, SST, TES, TFF1, TG, THBS1, TM4SF1, TMEM63A, TNFSF10,
TNNI2, TNNT1, TNS3, TSPAN7, TTN, TXNIP, TYMP, UCK2, URM1, VAT1, VCAM1, VOPP1, WEE1, WNT5A, YAP1, ZFP36L2, ZKSCAN1, ZMYM3, ZNF264, ZNF551, ZNF586

Down-regulated or lower (239):
ABCA8, ABCB1, ABHD3, ACTG2, ADGRG2, ADIPOQ, ALDH1A3, ALOX5AP, AOC3, AQP3, ARC, AREG, ARPC2, ASNS, ASPH, ASS1, ATF3, ATP5F1E, ATP6V1D, BCAP31, BEX3, BPHL, BRCC3, BSG, C1QA,
C1QB, C5AR1, CALML3, CASP2, CAST, CD14, CD163, CD36, CD37, CD52, CD55, CDKN3, CEACAM5, CEACAM7, CEMIP2, CHAC1, CLEC2B, CLGN, CMAS, CNPY3, COCH, CPT1A, CRABP1, CRIP2, CRISP3,
CSF1R, CSRP2, CST1, CSTA, CTBS, CX3CR1, CYBB, DDX3Y, DHRS2, DIRAS3, DLD, DLG5, DLK1, DNAJB1, DPY19L1, DUSP5, E2F2, EGR2, EIF1AY, EMP2, ERGIC2, F13A1, F8, FABP1, FABP4,
FADS3, FAM50A, FAR2, FCGBP, FGF13, FLI1, FTH1, G0S2, G6PD, GABRE, GDE1, GDF15, GEM, GNAS, GNMT, HACD2, HBB, HBD, HGF, HLA-DQA1, HMOX1, HNRNPH1, HSPA1A, HSPA2, HSPA6,
HSPA8, HSPBAP1, IFI6, IFRD1, IFT27, IL13RA2, IL1RN, ITGA5, KDM5D, KHDRBS3, KLF11, KRT13, KRT15, KRT20, LACTB2, LAMB1, LAPTM5, LCN2, LCP1, LGALS3, LPL, LRRC49, LSM5, LSP1, LXN,
MAN1A1, MAOB, MATN2, MCOLN1, MCTS1, ME1, MGP, MKNK2, MLF1, MMD, MOSPD1, MS4A4A, MSR1, MT1X, MUC2, MUC5B, MYH11, NAV2, NDRG1, NDRG4, NETO2, NGFR, NOSIP, NPL, NPTX2,
NRCAM, NSDHL, NUMB, OAT, OSBPL11, PCCA, PCDH9, PCOLCE2, PKP2, PLAAT3, PLBD1, PLIN1, PODXL, POLR2I, PPARG, PPME1, PPP1R1A, PPP2R3C, PTGDS, PTHLH, PTN, PTPRC, PTPRE, PTPRO, R3HDM4,
RALGAPA1, RANBP9, RARRES1, RBM47, RBP1, RCN1, RGS17, RGS4, RPL36, RPP40, RPS17, RPS4Y1, RRAGD, RUBCNL, S100A11, S100A8, S100A9, SAP18, SCG2, SCG5, SCML1, SDCBP, SERPINA5, SERPINB1, SGCE,
SLC26A3, SLC35A2, SLIRP, SNRPE, SNX11, SORBS1, SORL1, SPINK2, SPRR3, SQSTM1, SRGN, ST3GAL6, STAB1, STK10, STK39, SYBU, TBC1D31, TFPI, THSD7A, TIMP4, TLR4, TM6SF1, TOR1A, TPBG, TPM4,
TUBB2B, UBE3C, UCHL1, UCP2, UPP1, USP9Y, VSIG4, WLS, XK, XPO7, ZNF185, ZW10, ZYX, ZZEF1
